Organism: Homo sapiens
Source: CM4AI KOLF21J CRISPRi Gene Perturbation Atlas, Harmonizome

Up-regulated genes (266):
SNRPB, EEF1G, HORMAD1, CCN6, DAO, STRIT1, ACOT1, PAFAH1B3, AASDHPPT, TMEM121, SLC5A11, CHRDL2, NAPSA, MAZ, NXF2, DYTN, SLC46A2, APOBEC3A, HNRNPA1L3, FLRT3, TMEM223, JTB, CALML6, GPRC6A, LRRC3C,
C1QTNF8, RAB13, TNS4, ZACN, DLX1, OTOF, C5orf46, LRTM3, DRD2, NSG2, SRMS, PTAFR, CHRNB3, SMLR1, SACS, GPT, KIF23, ACTR3C, GLUD2, RASEF, ZZZ3, CFI, KMO, PRTN3, A3GALT2,
DOK5, CTF1, LRFN5, OR6B1, GLYATL1B, FIBCD1, KIAA1755, C7, KLHL18, EVPL, KLHL6, SRI, SLC47A2, SNX33, CATSPERD, KIF12, MEPE, DAW1, SYT5, PDIA2, RPA4, POGK, PBXIP1, MREG, H1-6,
ADGRF4, GCSAM, GMFG, RAG2, ARL14EPL, RAB36, GTF3A, IMP3, ARHGAP25, SLC9A3, TPPP2, MRPS16, GPR62, SLC25A44, DLX4, KPNA7, LYG2, FTL, IL23R, PRSS3, NFIC, MRPL53, CHRNA2, FOXA2, ST3GAL4,
HRG, PAN3, SP6, GMNC, TRAIP, EVPLL, PAIP1, GOLGA6L4, EPB41L2, KAZALD1, SIPA1, PVRIG, FAM217B, SNAPC4, PCDHA2, AP3S1, CACNA2D4, EVI2A, PMCH, ARMCX5-GPRASP2, ZNF486, ACADL, FAM186B, EBLN1, LHX1,
FGF7, EMX2, TXLNB, PARVG, GABRA4, SDSL, GLT6D1, CCL25, AGO4, MAJIN, HLA-C, UPB1, LMOD2, IRF8, LOC122539214, AMER2, STS, ZNF396, GDF9, MROH2A, CFAP99, IDH3G, ABLIM1, CHST5, GABRB2,
STOM, C9orf152, SSC4D, PHOSPHO1, VTA1, ZNF831, PRR18, VAPA, FSHR, OAT, KLF2, CIDEC, IFIH1, MPP4, RTF2, EBF2, CXCL14, TTC39C, FGFBP1, TBATA, MAP1B, BCAT1, PLCXD3, BTN3A1, CTSW,
SLC35G6, CYTL1, GADL1, GPR21, ATP8B4, ZNF471, SAMD15, SCNN1B, HSPB6, TEKT5, KIF4B, CDH12, P2RY13, SIX2, KBTBD8, OR9A4, TNIP2, TTLL1, CD8B2, ECHDC2, EIF2B5, FAM151A, CRBN, ESAM, USP48,
CD164, ABCB11, TSPAN17, EYA4, PRB4, CYP3A4, NPPB, LRRC43, RRS1, PLGLB1, FAIM2, CIDEA, GBP1, DPRX, GALNT12, ZHX3, GALNT9, ZNF79, LRRC63, HOMER3, GAL3ST2, UBE2J2, OPTC, GFAP, TH,
GOLGA6L7, CFAP126, LRG1, CCN3, COL6A6, PARP3, POF1B, TLR1, DYDC1, LDB3, C17orf107, CFAP92, OR2AT4, MYH15, ATP5F1D, ACSM1, ELOVL4, TCAP, S100A1, PTK6, NT5DC4, IL21R, CHRD, C6orf132, RASSF3,
ABCA13, DKK2, ENHO, MAP3K19, ALDOB, ADRA2A, GUCY2D, FAF1, DUXB, DTD2, CRYZL1, FAM90A1, FABP12, DSC1, UTP18, NUTM2B

Silenced gene: MYO10
